Organism: Homo sapiens
Source: Enrichr library LINCS L1000 Chem Pert
Set type: genes differentially expressed after treatment with a drug or compound
Resource: https://clue.io/

Up-regulated or higher (16):
BET1 NOTCH1 ART3 CIZ1 ADH5 CHRDL1 SNHG20 SPAG7 PRR5 BATF CDK1 ITFG1 ATRAID SYK DSG2 AP1S1

Down-regulated or lower (21):
ADAMTS7 SLC3A2 SSTR3 SIKE1 SLC29A1 LPCAT4 KLK13 SPPL2B OXA1L PLXNA1 EXOC6B PLSCR2 NRP1 RFPL2 GAL SPINK2 RETREG2 PIN1 RGS5 IFNA2 IGFBP1

Gene set: CPC001 VCAP 6H-n-benzylnaltrindole hydrochloride-10.0
